Organism: Homo sapiens
Source: Harmonizome dataset LINCS L1000 CMAP CRISPR Knockout Consensus Signatures
Set type: gene perturbation
Association: gene-gene associations by differential expression of gene A following perturbation of gene B
Measurement: gene expression by L1000 assay

Increased expression (250):
PEG3 PEG10 FN1 CDC25B MAMLD1 CYP1B1 ABAT ADGRF5 COL1A1 PLK2 LAMB1 INAVA TFPI2 KYNU POSTN SAMD4A FGG JAG1 NOTCH1 SCN3A ARG2 GATA3 ID3 VCAN MMD
PCP4 GSDME CNTN1 SNAI2 THBS2 GNAS TNNT1 TIMM9 TRPS1 DKK1 GADD45A TBL1X ABCC5 RCBTB2 BMP4 DYNLL1 TNFRSF10B SC5D PIEZO1 ARMCX1 REG1A FILIP1L MYRF SQLE HS2ST1
IPO13 SIRT3 VEGFA NEU1 RGS4 DNM1L SLC7A7 MAF OSBPL10 PBX3 INPP5A TFPI GOLGA8A CDC42EP3 CREB3L2 ISYNA1 EFEMP1 STC1 CDKN1A PPP1R16B PCCB SGCE THSD7A TNIK ARHGAP29
CHST15 MUC5AC DIPK1A ASS1 CES1 SCG5 FGA FLNA MGP HSPH1 HSPA6 LPAR6 DGKD BGN MMP1 DPP4 LYN ADGRL2 FGB CITED2 NELL1 TMEM135 TGFB1 SPRED2 WSB1
PLLP ZNF467 CRABP2 TGFBI MICAL1 FBXL12 EEF1A2 NPY1R ZFPM2 GPX7 PTGIS DHRS2 CHAC1 AMOTL2 CEMIP H2BC12 FADS1 TLN1 RABGGTB AZGP1 KRT19 LPP HSPA12A PLIN2 CCN2
TM7SF2 DOCK4 MAOA GABBR1 AHR SULF1 OPN3 NID2 ADCY1 CFB ZFP36L1 GOLGA8H POLR2D COG7 HOMER3 ASPN COL9A3 MEST KDM6A MEF2C NEAT1 OLFML2A TESC NCAM1 ROBO1
PLS3 PLCXD1 OSR2 DNAJB4 SERPINB2 PNMA2 PMEPA1 PTK2B CTSH ARMCX3 AGO2 PDE8B MCAM CLDN5 CSGALNACT1 CCNA2 MXRA5 PLXDC1 EVI2A SERPINA1 GDPD5 YBX3 ENC1 ALB MICB
SLC2A6 MEG3 RTN2 HSPA1A EFHD1 TFRC RAP2C FADS3 TUT4 AP1G2 COL9A2 STXBP2 HSD17B12 PCDH9 THBS1 PKD1P1 CREB1 KLHL24 SCD PTPRG KRT81 SLC39A4 PTPRM BRD4 COL11A1
NXN ADAM9 ARID1A SMURF2 EPS8L2 SAT1 ZNF512B RNF128 XIC CALB1 PRKCA PTPRD FXYD5 PDE10A OBSL1 PRNP MIR22HG FLRT3 NID1 GRK5 PDGFRA RPRD2 UCP2 PLXND1 TMED5
LGALS1 CFI PRKCD SLC6A14 SPATA20 DCX METRN LZTS3 TTN NOTCH3 LDB2 ITCH HLA-DQA1 MAN1A1 OSBPL9 APOH ITGAM TCIRG1 PLPPR4 NR2F2 SEC23A GPRC5B PTGER3 TREM1 PRKCI

Decreased expression (248):
CXCL14, CIAO3, TFF3, MAP7, PSIP1, TSPAN8, GALNT12, HLA-DRA, SRD5A1, RPS4Y1, ST6GALNAC2, EHF, CALML3, EIF1AY, SLC26A3, SCGB1D2, CEACAM5, CDC20, KRT1, HOXB7, SCGB2A2, DNAJA3, PI3, SPINK5, SLC27A2,
CFH, CXCL10, SLC26A2, CLCA4, RPIA, LSM5, NRN1, CA2, FABP7, CBR3, HOPX, NQO2, AMACR, CEACAM7, CST7, CLCA1, HMGCS2, S100A12, EXPH5, FIS1, XK, DSG1, CXCL9, FXYD3, APOBEC3A,
SERPING1, SAP18, CHEK2, SORD, NNMT, CLIC5, TXN, IMPA2, MYCL, CPA3, BCL2L14, IDO1, CLCN3, NFE2L3, NETO2, FBXO11, ENPP2, MEP1A, LMNB1, ARG1, ADAT1, BHLHE41, POLA1, LY6D, SPRR1B,
TXNIP, KIF20A, IL7R, KLF5, ADH1C, PFKL, CRYBG1, RETREG1, TYRP1, MCM5, IFIT1, AUTS2, CCL19, RMI1, JADE2, SLC22A4, ERAP2, GPR171, ADO, ATP10B, ACP6, DYNLT1, IFIT3, TRAPPC3, SAP30,
CHI3L1, CHN2, SSBP2, INSM1, ACE2, SPRR1A, KRT20, STAP2, PSMD10, PRDX2, LY75, GZMB, IL20RA, EPHB2, RBM3, NOX1, HMGB1, CH25H, CLC, EZR, LGALS4, UGT2B17, QDPR, FABP1, DHRS11,
RNASEH2A, CXCL13, COPS7A, RPS6KA5, CSF2RB, MYO1C, DSG3, RUNX3, PRC1, RSAD2, TRIM14, SERPINB4, RGS1, DSP, GBP1, TRIM36, ESRP1, UNG, SERPINB3, ADAMDEC1, LARS1, ALDH3B2, PRMT2, FAR2, BIRC5,
HSDL2, OLFM4, TPD52, PTPRZ1, PLBD1, LANCL1, ASF1B, NRIP3, CLU, BRCA1, GSAP, CRIP2, MYB, TBC1D4, MTAP, EDN3, MS4A12, KLK10, KRT14, SLAMF7, TTK, MGST3, OIP5, IER2, CD59,
BDH1, DPYSL3, MAOB, VAMP5, PLCB4, HLA-DPA1, TSEN2, CTSK, TACC3, SORL1, FOXM1, CDCA4, TMEM106C, LIG1, HINT1, SI, CBX1, IL7, CSTF2T, MMP9, CD52, L1TD1, C8orf33, KLK11, CALML4,
C1S, CD9, AURKB, PCSK1, DAG1, DKC1, DNASE1L3, CYP2J2, ICAM3, RFC2, PTGDS, GLCE, FMO2, NTRK2, SLC19A1, IFITM1, UNC13B, LAMP3, OASL, HBB, HOXB6, NPTX2, S100B, LRRC31, ERAP1,
CCNF, POF1B, AIMP1, VRK2, DLGAP5, LYZ, IFIT5, RBM8A, GPA33, AQP8, IL1B, SLC39A8, TRIM38, KDM5D, SNX11, TRAF1, CENPX, POLE2, RFWD3, SV2B, CREBL2, CLDN8, C1R

Gene set: CHD4
chromodomain helicase DNA binding protein 4. The product of this gene belongs to the SNF2/RAD54 helicase family. It represents the main component of the nucleosome remodeling and deacetylase complex and plays an important role in epigenetic transcriptional repression. Patients with dermatomyositis develop antibodies against this protein. Somatic mutations in this gene are associated with serous endometrial tumors. Alternative splicing results in multiple transcript variants encoding different isoforms. [provided by RefSeq, Jul 2014] (NCBI Entrez Gene Database, 1108)
Link: https://ncbi.nlm.nih.gov/gene/1108
